Organism: Homo sapiens
Source: CM4AI KOLF21J CRISPRi Gene Perturbation Atlas, Harmonizome

Up-regulated genes (223):
GH1 CNTN6 ZNF492 RHOJ BLM TPRX1 CYP4B1 ARL5C TCP11 DSPP MAGEA2B NGLY1 CXCR4 PRR20G TJAP1 ELOVL3 ENDOU DNASE1 VAV1 ZNF575 FAM167A PCDHGB4 INHBB SGPP2 IL9R
AMN TAF1L ATP8B1 TSPAN8 FBXO39 AQP6 CFAP99 ZNF574 LDHC DAZL PDF ZNF98 WNT10B SQOR FOXP3 SCML4 GLOD5 PANX3 KRT39 RGS13 CDV3 DCDC2B SSTR3 ANGPTL7 SMIM35
NTNG2 RPH3A LRRC72 UBE2R2 NRAP P4HA3 NPFFR1 STAR TBX1 VTCN1 HDX CDK4 SH2D1A FRMPD1 NPIPA3 ZNF683 HLA-DQA2 SLC2A9 FIBIN TCP11X2 FMOD FNDC8 SLC35E1 LAIR1 CHRNA1
FOXN3 CEP57L1 ESAM KCNK13 CD79A PAG1 PRR15L GPR17 MYNN EFCC1 PLA2G12A TRIM55 ANKRD34A TMPRSS7 CFAP141 ITGB7 IL22RA1 ABCA6 C6orf58 STMND1 FAM156B NRN1 ZMYND11 MPL FADS6
CFAP299 KLHL6 WDR26 SLC39A12 SPRR1B ANKS4B COA5 PLPP4 VCF1 MT1HL1 TLR4 MYLK2 QNG1 PARP10 IHH ZC3H6 PRSS21 RIOK1 CARD18 FYB2 EGR3 LHX5 SLC6A1 MOV10L1 SPATA7
SGCA OSGEP ADGRF5 STX11 U2SURP REC8 CBX8 KRT80 CD300LF CYP2E1 TARM1 RGS9BP FRMD7 PSAP TMEM184A ARPC1A LIX1 IL37 OOSP3 COL8A2 LOC124903372 DNAAF8 OR52N4 TNFRSF14 CNR2
SERPINA10 DKK1 BKGD PAGE4 KRT86 RPL13 SMIM41 TEKT2 UGT1A7 ABRA CYP3A43 PPEF2 TUBA3E SULT6B1 CTBP2 LAMP3 SPDYC LDB2 BSCL2 TAC4 RHAG OCIAD2 ZNF503 MAL CABCOCO1
MRPL24 LRRC24 RBBP8NL SDR16C5 CFH APOBEC4 ZMYND15 SLC5A7 MSMP CERKL IGFL3 A2ML1 FCMR HORMAD2 FLRT1 ZNF143 OR2A1 SPDYE6 ERVW-1 EPC2 OPN4 KRT17 CARD10 CKMT1A NEUROD1
WFDC9 AADACL3 NBPF20 MROH2A SIGLEC15 ASB4 PCDHA2 CRYGB HNRNPC ARHGAP11A CCDC83 ZNF606 SSTR1 PSG4 LMX1A HSPB9 MT1B TAS2R42 C1orf198 PRR7 ANGPTL6 CSNK2A2IP CALHM4

Silenced gene: TMEM250
